Organism: Homo sapiens
Source: Enrichr library LINCS L1000 Chem Pert
Set type: genes differentially expressed after treatment with a drug or compound
Resource: https://clue.io/

Up-regulated or higher (51):
SPARC, TSC22D3, RNF130, LMO4, SQSTM1, IFITM1, DDIT4, MMP12, LGALS1, CAMK2N1, DENND2D, IL32, PLK2, SERPINF1, CFB, TRIM22, ADCY9, RNASE1, TFF3, FOXF1, MGP, TFF1, FCGBP, PHACTR2, PROM1,
PHGDH, WFDC2, HMOX1, IGKC, SETD5, GSN, CLEC2B, BST2, CD163, ATP6V0E2, ABAT, VDAC1, PTGIS, NQO1, PRKCQ, OLFM4, A2M, SH3BGRL, ANXA6, GLUL, CBS, FAM117A, PSPH, PDZK1IP1, ENC1,
RARRES1

Down-regulated or lower (36):
SCEL, ID4, KLHL7, FOXC1, CAV2, TNC, HAT1, CEMIP, PXDN, RTN1, MAPKAPK5, ANXA2, GJA1, PAPSS2, SLC25A14, TM4SF1, PERP, KRT14, CHST2, SYBU, TRIM2, LXN, ANXA1, TES, HEBP1,
S100A10, CTNND1, LGR4, S100A7, SHC1, HACD3, JAG1, DDX3Y, MSMO1, CAV1, EIF1AY

Gene set: LJP008 MCF7 24H-GSK-J4-10
